Cortex RNA M7 Module (Black) PMID26900923
Mus musculus, Enrichr library HDSigDB Mouse 2021

Study: PMID:26900923
Set type: gene signatures collected for Huntington's disease research
Resource: https://www.hdinhd.org/

Genes (110):
Ptpdc1, Neat1, Il17rb, Gltp, Sfmbt2, Plekhb1, Carhsp1, Gng11, Gjc2, S1pr5, Mag, Mindy1, Plpp2, Rnf122, Sgsh, Clic4, Anln, Cerox1, Shtn1, Rffl, Myo1d, Lama2, Efnb3, Carns1, Tmprss5,
Prrg1, Olfml1, Nkain1, Gpr37, Oxsr1, Marchf8, Cd82, Tspan15, Xaf1, Il12rb1, Aif1l, Atg9b, Chdh, Wnt3, Hhip, Pllp, Cnp, Tmem278, Emilin2, Prkcq, Fam234a, Opalin, Cd9, Lpar1, Plekhg1,
Fancc, Crppa, Anxa5, Pcsk6, Ppp2r3a, Slc45a3, Slc44a1, Plxnb3, Tmem98, Apod, Bcas1, Aim2, Prr5l, Wipf1, Evi2a, Septin4, Tnfrsf13c, S100b, Hacl2, Tjp2, Letm2, Tmc3, Otud7b, Cyp27a1, Cldn14,
Sh3tc2, Sfrp1, Sema6a, Plaat3, Acy3, Tmem200c, Itgb4, Kif13a, Klhl5, Dgka, Psat1, Ttyh2, Nipal4, Enpp6, Mboat1, Tmcc3, Kat2b, Gsn, Rcbtb1, Ankub1, Fgd3, Trim36, Npc1, Vps35l, Sgk2,
Arhgef10, Ermn, Atp10b, Gjb1, Kiz, Polr2a, Parp4, Galnt6, Mog, Plekhh1
